# BA-07-GC72_10uM

Organism: Homo sapiens
Source: Harmonizome dataset NIBR DRUG-seq U2OS MoA Box Gene Expression Profiles
Set type: drug perturbation
Association: gene-drug perturbation associations by differential expression of gene following drug perturbation
Measurement: gene expression by RNA-seq

Dose=10uM, Flutamide, Androgen Receptor Antagonists targeting AR, CYP1B1 (Novartis, 3397)

Increased expression (19):
RPL18A, HSPB1, SPATC1L, RPS18, RPL18, RPS19, COX6B1, RPS15, RPS5, LSM7, ENAM, IFITM3, MRPL41, UBE2C, ATP5MC1, TMEM258, RPL29, SERF2, UBA52

Link: https://pubchem.ncbi.nlm.nih.gov/compound/3397
